Organism: Homo sapiens
Source: Enrichr library LINCS L1000 Chem Pert Consensus Sigs
Set type: genes differentially expressed after treatment with a drug or compound
Resource: https://maayanlab.cloud/sigcom-lincs/#/Download

Up-regulated or higher (231):
ABAT, ACAT1, ADAMTS1, ADGRE5, AGT, ARMCX3, ASNS, ASS1, ATF4, C1QA, C1QB, CALCOCO2, CBS, CCL8, CCNB1IP1, CCP110, CCR7, CD14, CD163, CD3D, CD52, CD69, CD8A, CD9, CDK5RAP3,
CDKN1B, CEBPG, CHAC1, CHGB, CHMP4A, CHPT1, CHST2, CKB, CLDN7, CLGN, CNIH4, CNPY3, COG5, COPS6, COX7A1, CP, CPE, CRK, CRLF1, CSF1R, CTH, CTSH, CXCL10, CXCL11, CXCL13,
CXCL14, CYBRD1, DDAH1, DDIT3, DDIT4, DEPP1, DIXDC1, DKK1, DLD, DMAC2L, DNAJB9, DNM1L, ECI2, EFNA1, EGR1, EIF2S2, EIF2S3, EIF4EBP1, ENPP1, ERP29, ESD, ETS2, FAM216A, FAM3C, FGA,
FGB, FGG, FIS1, FKBP11, FOXG1, FXYD2, GCH1, GGPS1, GLRX, GNG4, GNPTAB, GRB10, GRB14, GSTZ1, GTF2H3, GZMA, HAX1, HERC5, HERPUD1, HNMT, HSD17B11, HSP90B1, HSPA13, IFI30, IFI44L,
IFIT1, IFIT2, IFIT3, IGFBP1, IGFBP2, IGFBP5, IMPDH2, INHBB, INHBE, IPO7, ISG15, JADE2, LAP3, LAPTM5, LCK, LMO3, MAMLD1, MAN1C1, MAOA, MAPK13, METTL8, MKNK1, MOCOS, MPHOSPH8, MRPL24,
MRPS16, MRPS18B, MS4A6A, MTHFD2, MTO1, MX1, MYO5C, NPM3, NTS, NUPR1, OASL, P4HTM, PAF1, PAN2, PCK2, PCP4, PDCD4, PEG3, PGGHG, PHGDH, PHYH, PLAAT3, PLEKHM1, PPP2R5E, PPP4R3A,
PRSS3, PSAT1, PSPH, PTGDS, PTK7, PYCR1, RAB13, RBM34, RBX1, RIOX2, RPRD1A, RPS5, RRBP1, RSAD2, RUBCNL, RUFY3, RXYLT1, SCCPDH, SCN3A, SCO2, SCRG1, SELENOP, SERPINA1, SERPING1, SHMT2,
SIGLEC1, SIRT3, SLC1A4, SLC1A5, SLC37A4, SLC38A1, SLC39A14, SLC39A4, SLC3A2, SLC7A1, SLC7A11, SNX11, ST6GALNAC5, STAB1, STC2, STEAP3, SULT1A1, SYBU, SYT17, TARBP1, TCF7, TGFBR3, TIAM1, TIMM9, TMEM267,
TPST2, TRAF5, TRIB3, TSC22D1, TSC22D3, TSPAN7, TST, UGT2B17, UQCRC2, USP18, VEGFA, VSIG4, WSB1, XBP1, XPOT, YBX3, YME1L1, ZBTB18, ZBTB35, ZFAND1, ZKSCAN1, ZNF146, ZNF160, ZNF22, ZNF277,
ZNF43, ZNF430, ZNF44, ZNF665, ZNF721, ZNF91

Down-regulated or lower (249):
ABCC4, ABCG2, ABHD6, ACAA1, AKR1C1, AKR1C2, ALDH1A1, ALDH3A1, ALDH3B2, ALOX15B, ANO1, ANPEP, ANXA1, ANXA2, AQP3, ARL4C, ATAD2B, ATP6V0C, AZGP1, BAD, BAG3, BASP1, BBOX1, BCAM, BCL2A1,
BID, BMP6, CANT1, CASP7, CAV1, CCL20, CCNF, CD36, CD59, CD74, CEACAM8, CITED2, CKS2, CLEC4A, CLINT1, COL17A1, COL4A5, COL4A6, COL7A1, CRABP2, CRISP3, CSF2RB, CSK, CSRP2, CTSE,
CTSO, CXCL1, CXCL5, CXCL6, CXCL8, CYB5R1, CYTIP, DDX3Y, DHRS2, DHRS7, DHRS9, DNAJA1, DNAJB6, DPYSL3, E2F2, EFNB2, EGF, EGLN3, EIF1AY, EIF5A, ERBB4, EYA1, FABP4, FASN, FCER1A,
FGF13, FHOD3, FILIP1L, FLRT3, FNBP1L, GAS1, GKN1, GLCE, GNAL, GOLM1, GPATCH8, GPER1, GPR87, GPRC5A, GRWD1, HBB, HECA, HEY1, HLA-DMA, HMG20B, HS2ST1, HSPA1A, HSPA2, HSPB8, IER5,
IFI16, IFNGR1, IGF2BP3, IGSF3, IL1RN, IL20RA, ISL1, ITM2A, ITSN1, JAK1, JMJD6, KDM3A, KDM5D, KRT13, KRT5, KRT6A, KYNU, LAMC1, LAMP5, LCN2, LEPR, LYPD1, MAF, MAP4K3, MARCKSL1,
MBD2, MEIS2, MEOX1, MFAP2, MFSD12, MGAM, MGLL, MLPH, MME, MNAT1, MPZL2, MREG, MRPS2, MSMB, MUC16, MUC5AC, MYOF, NACC2, NDNF, NEDD9, NLGN4X, NR1H2, NR2F1, NSDHL, NUSAP1,
OGN, OLFM1, OSBPL11, P3H2, P4HA1, PDZK1, PERP, PFKFB3, PGC, PHACTR1, PHLDA1, PIP, PLEKHS1, PLK2, PLXNA1, PLXNC1, POLR2E, PPARG, PRKAR2B, PRKD3, PRPF4, PSCA, PTDSS1, PTHLH, PTPRC,
PTPRN2, QPCT, RAB1B, RGS1, RGS13, RHOBTB1, ROBO1, RUNX3, S100P, SALL1, SCD, SCGB2A1, SEC14L1, SEMA3C, SERPINB2, SERPINB3, SERPINB5, SERPINB7, SFRP1, SH3BP4, SLC22A4, SLC38A6, SLC39A8, SLC44A4, SLC6A14,
SLCO4C1, SORBS1, SOX11, SPARC, SPRED2, ST6GALNAC2, STEAP1, STK10, STK17A, STOM, SYNE1, SYNGR2, TAC1, TACSTD2, TAF7, TAPBP, TBC1D4, TBC1D9, TCF21, TCN1, TFPI, TGFA, TGFBI, TIMP3, TLR4,
TM4SF1, TNC, TNIP1, TNS3, TPBG, TRIB2, TRIM29, TSC22D2, TSPAN1, TSPYL5, TUBB2A, TYRP1, UCP2, UGCG, UPK1B, VCL, WBP11, WDTC1, WFDC2, WIPF1, WLS, WWP1, YPEL5, ZFP36L1

Gene set: Oxytetracycline
